Organism: Homo sapiens
Source: CM4AI KOLF21J CRISPRi Gene Perturbation Atlas, Harmonizome

Up-regulated genes (289):
ABCA13, ACSS1, ACTA2, ADAM21, ADGRA3, AGBL4, AJM1, AKR1B10, ALDOB, ALLC, ALOX12, ALOX15B, AMER2, ANGEL1, ANKRD22, ANKRD53, ANKRD7, ANLN, ANXA9, AP1AR, APOBEC4, APOE, AQP11, ARC, ARL13A,
ATOSA, ATP13A5, ATP5MGL, B3GALT2, BCAS1, BNC1, BTBD10, C19orf38, C1orf116, C1orf141, C20orf203, CA1, CA9, CARD6, CATSPERZ, CCL25, CCNI2, CD300E, CD300LG, CD38, CDC20B, CDHR4, CDKL4, CDO1, CEACAM1,
CERS3, CFAP74, CHRNG, CIMIP5, CKAP5, CLEC4D, CLIP4, CLNK, CMTM2, CNTN5, COL11A2, COL15A1, COL19A1, CPEB4, CRH, CRTAC1, CSNK1G2, CSNK2A2, CSTA, CTDSPL2, CTNNBL1, CXCR4, CXCR5, CYP4A22, DCAF12L1,
DCDC2, DCLK3, DKK2, DLK1, DNAH12, DRC5, EBI3, EDIL3, EGR2, EIF4E1B, EPB41, ERBB4, ERFL, ERICH2, ESRRA, EXTL2, EYA4, FAM131C, FAM161B, FAM209A, FAM228A, FBXL8, FCMR, FCRLA, FECH,
FGF7, FMO1, FOXF1, FOXR1, FRAT1, FREM2, GAB2, GADL1, GAGE10, GGACT, GJC1, GJD3, GOLGA8K, GPATCH1, GPR26, GPT, GRK3, H2BC12L, H2BW1, H2BW2, HDAC4, HHEX, HLA-DOB, HLF, HOXA7,
HPSE, HSF2BP, HSH2D, HSPB6, IDUA, IFT25, IKZF5, ITGA11, KCND1, KHDC1L, KHK, KIAA2012, KLF9, KY, LCAT, LHFPL1, LHPP, LHX8, LINC02798, LPL, LRRC55, LRRC56, LRRC75A, LSMEM1, LYLDT1,
LYN, LYST, MAGED1, MAJIN, MAMDC4, MAP3K10, MDGA1, MEIS1, MGAM, MS4A15, MT1H, MUC5AC, MYH13, MYL5, MYO1D, MYO7A, MYPN, MYZAP, NDUFA7, NOPCHAP1, NPIPA6, NPIPA9, NPNT, NR1D1, NR5A1,
NT5C1A, NXNL2, NXPH4, OAZ3, OLFML1, OR2A1, OR52A1, OR6B1, OSBPL2, OXSM, PAN2, PAPOLB, PATL2, PAWR, PCDHB10, PDCD1LG2, PDE1B, PEX11A, PGA5, PHYHIP, PITX3, PLCXD3, PPIL4, PPM1M, PRDM1,
PRDM7, PRPF18, PRSS22, PSAT1, PTGFR, PTPRG, RANBP17, RBM20, RDH16, REELD1, RELN, RGS6, RHOV, ROBO1, RSPH1, RUFY4, RXFP1, S100Z, SALL3, SAMD5, SBF1, SBSPON, SCOC, SCUBE2, SEPTIN5,
SERPINB8, SHISA8, SLC16A11, SLC16A6, SLC16A8, SLC22A24, SLC24A5, SLC25A1, SLC26A9, SLC48A1, SLC5A2, SLC6A18, SLC7A14, SLC9A2, SLFN12L, SNX25, SOX1, SP2, SPATA20, SPATC1, SPHKAP, SPSB4, SPTB, STMN4, STPG3,
STX18, SULT1A3, SWSAP1, TACC1, TAS2R5, TBX10, TDRD10, TMEM132A, TMEM225B, TMPRSS11F, TNFRSF19, TNFSF18, TNIP3, TP53INP1, TRIM2, TRPV6, TSC22D1, TSHZ1, TSPAN33, TTLL10, TXNDC17, UBE2U, UQCC6, URAD, VSTM4,
VTN, WEE2, WNT10B, WWOX, XKRX, ZAN, ZDHHC21, ZFYVE16, ZIC1, ZNF26, ZNF324B, ZNF491, ZNF527, ZNF843

Silenced gene: TBC1D15
